Organism: Homo sapiens
Source: CM4AI KOLF21J CRISPRi Gene Perturbation Atlas, Harmonizome

Up-regulated genes (257):
ACTR1A CCL5 IL6 PSORS1C1 TNFSF14 TSSK4 SCG2 RNF39 RGPD6 PAPOLB VAMP7 DNAH8 MUC22 NCMAP ZNF575 CFAP157 SHD MPL GPR75 SAA2 GPR151 CORO6 GPR34 SMTNL2 MTFR1L
C2orf66 MBD2 PRAM1 WEE2 KCNV1 PEMT ADM5 ESPNL TFEC SYT5 MT1F GJA4 PTPRH TMOD4 IL40 SSX1 MYH1 DNAH3 SLC50A1 ZNF418 MAP1LC3C FMO2 LGI3 PSG8 PHACTR1
AKIRIN2 EDNRB STARD6 CXCL1 SAMD11 RIIAD1 GAL3ST2 CLCA1 FNDC9 CD70 MS4A7 GOLGA8K HSPH1 ISM2 ATOH7 UCP1 SYTL2 CCDC191 TMEM255A CFAP119 ARHGEF5 ZNF467 KLLN SLC25A24 DEFB108B
BCLAF1 CHTF8 UGT2B17 ADAM7 EDN3 CHAD HRH4 A1CF CETN2 KIF26B OR52E5 CHADL TMEM213 A3GALT2 LMNTD1 BLNK PTGS1 MRPL53 PDCD1 NSDHL TM4SF1 MYADML2 AQP9 ASMT LY96
GPAT3 HIGD1C ZNF566 CD79A CLXN FGF12 SUPT6H ZNF462 MS4A6E PRSS38 SNX4 DCDC2B NPSR1 NCF4 TRIM74 PPIP5K1 C1orf162 EDN1 TTC22 B3GALT5 CD96 ADRB3 RPGRIP1L RAB1A FSHR
SMPX IL33 RGPD3 ATOH8 ZNF222 CRMP1 ALOX15 DYNAP RPS5 GOLGA6C RAB40A BRINP3 OXT PSME1 ZSCAN22 H4C12 WNT9B OOSP3 CH25H MFSD12 LMOD2 HLA-DPB1 SIAH3 SLC45A2 THOC7
OVOL3 TXNDC8 GGACT KCNJ9 B3GNT6 SPINK5 FGL1 OXER1 RAI1 GTPBP10 COL6A5 CD180 CAPS NLRP14 CSAG3 MAMSTR GNMT RNF125 LOC124904542 CIST1 SPATA22 CREB3L3 HHIPL2 PRM1 APOL3
CD14 PDZD7 KRTAP5-2 BTK IMPG1 F2 TBC1D26 PLEKHB1 LAMP5 HNF1B GALR2 LEF1 CLPX KLHL34 LASP1NB TAS2R50 TMEM238L SMYD1 SCYL1 TAFA2 DDX59 ITIH4 KCNMB2 TP53I3 MINAR2
PRSS22 RAD21L1 TBC1D21 GDPD3 LRRC10B CBY2 CHRNB3 WFDC5 ITGA5 MGARP PDGFB MFAP2 GASK1B POU4F2 PF4V1 CLIP4 LIPA MRPL20 SPATS2L ABCA13 C8orf89 NFYC DEFB131B ACR ZNF510
NDP CCSER1 SOX30 MYH6 TMEM101 FAM181B EEF1B2 USP20 UBE2D3 DDX19B TBX22 ZNF764 CSTB LOC124903372 SPINK9 SPEF1 DLX1 NIPAL4 PTGES2 SAXO5 DNAJC5G RAD51AP2 SLC35D2 PRB4 EQTN
MEF2B CSMD3 CCNT2 DYNLRB1 IL5RA PCNX1 ILF2

Silenced gene: YLPM1
